# CPC006 JHUEM2 6H-pifithrin- ?-10.0

Organism: Homo sapiens
Source: Enrichr library LINCS L1000 Chem Pert
Set type: genes differentially expressed after treatment with a drug or compound
Resource: https://clue.io/

Up-regulated or higher (89):
- AASS (aminoadipate-semialdehyde synthase)
- ADH5 (alcohol dehydrogenase 5 (class III), chi polypeptide)
- AMZ2 (archaelysin family metallopeptidase 2)
- APEH (acylaminoacyl-peptide hydrolase)
- APLNR (apelin receptor)
- APOO (apolipoprotein O)
- APOOL (apolipoprotein O like)
- ARCN1 (archain 1 coat protein complex I subunit delta)
- ARHGAP33 (Rho GTPase activating protein 33)
- ARHGAP35 (Rho GTPase activating protein 35)
- ASRGL1 (asparaginase and isoaspartyl peptidase 1)
- ATXN2L (ataxin 2 like)
- BHLHE40 (basic helix-loop-helix family member e40)
- BRAP (BRCA1 associated protein)
- BTBD3 (BTB domain containing 3)
- C11orf71 (chromosome 11 open reading frame 71)
- C5 (complement C5)
- CCDC59 (coiled-coil domain containing 59)
- CCDC81 (coiled-coil domain containing 81)
- CCL25 (C-C motif chemokine ligand 25)
- CD44 (CD44 molecule (IN blood group))
- CDH3 (cadherin 3)
- CDHR1 (cadherin related family member 1)
- CENPS (centromere protein S)
- CEP76 (centrosomal protein 76)
- CORO1A (coronin 1A)
- CREBBP (CREB binding lysine acetyltransferase)
- CRY2 (cryptochrome circadian regulator 2)
- CXCR5 (C-X-C motif chemokine receptor 5)
- CYP1A2 (cytochrome P450 family 1 subfamily A member 2)
- DGCR11 (DiGeorge syndrome critical region gene 11)
- DICER1 (dicer 1, ribonuclease III)
- DYRK2 (dual specificity tyrosine phosphorylation regulated kinase 2)
- DYRK3 (dual specificity tyrosine phosphorylation regulated kinase 3)
- ELAC2 (elaC ribonuclease Z 2)
- EN1 (engrailed homeobox 1)
- ERG (ETS transcription factor ERG)
- ERLIN1 (ER lipid raft associated 1)
- FBXL12 (F-box and leucine rich repeat protein 12)
- FOSL1 (FOS like 1, AP-1 transcription factor subunit)
- GBE1 (1,4-alpha-glucan branching enzyme 1)
- GPC1 (glypican 1)
- HEG1 (heart development protein with EGF like domains 1)
- HERC6 (HECT and RLD domain containing E3 ubiquitin protein ligase family member 6)
- HNF4G (hepatocyte nuclear factor 4 gamma)
- HOMER2 (homer scaffold protein 2)
- HSP90B1 (heat shock protein 90 beta family member 1)
- HSPH1 (heat shock protein family H (Hsp110) member 1)
- IL17RC (interleukin 17 receptor C)
- INVS (inversin)
- IQCH (IQ motif containing H)
- ITGA2B (integrin subunit alpha 2b)
- ITGA5 (integrin subunit alpha 5)
- ITGA6 (integrin subunit alpha 6)
- KAT6B (lysine acetyltransferase 6B)
- KCNQ1 (potassium voltage-gated channel subfamily Q member 1)
- KDM4C (lysine demethylase 4C)
- KIF5C (kinesin family member 5C)
- KRT4 (keratin 4)
- LARP1 (La ribonucleoprotein 1, translational regulator)
- LRRC14 (leucine rich repeat containing 14)
- MMP11 (matrix metallopeptidase 11)
- MTCL1 (microtubule crosslinking factor 1)
- NPAS2 (neuronal PAS domain protein 2)
- NR0B1 (nuclear receptor subfamily 0 group B member 1)
- NR0B2 (nuclear receptor subfamily 0 group B member 2)
- NR4A3 (nuclear receptor subfamily 4 group A member 3)
- OPCML (opioid binding protein/cell adhesion molecule like)
- PKP3 (plakophilin 3)
- PNLIPRP2 (pancreatic lipase related protein 2 (gene/pseudogene))
- PNMA2 (PNMA family member 2)
- PRCP (prolylcarboxypeptidase)
- PSMA2 (proteasome 20S subunit alpha 2)
- PTK2B (protein tyrosine kinase 2 beta)
- PTPN13 (protein tyrosine phosphatase non-receptor type 13)
- QPCTL (glutaminyl-peptide cyclotransferase like)
- RNF34 (ring finger protein 34)
- RPS6 (ribosomal protein S6)
- SASH3 (SAM and SH3 domain containing 3)
- SUB1 (SUB1 regulator of transcription)
- SUSD4 (sushi domain containing 4)
- TADA3 (transcriptional adaptor 3)
- TBC1D1 (TBC1 domain family member 1)
- TBPL1 (TATA-box binding protein like 1)
- TRIM13 (tripartite motif containing 13)
- VIPAS39 (VPS33B interacting protein, apical-basolateral polarity regulator, spe-39 homolog)
- ZNF250 (zinc finger protein 250)
- ZNF33B (zinc finger protein 33B)
- ZNF586 (zinc finger protein 586)

Down-regulated or lower (53):
HLTF, COPB2, ITGA8, EHMT1, PSMD10, APRT, HLA-DRA, AP1M2, PPP1R15A, AGK, CELA2B, GUSBP11, APMAP, BBS4, CCNC, GGCX, IL13RA1, ADO, CCL5, H2BC8, COLGALT2, ALMS1, NRF1, BMP3, DBP,
IGF2BP2, COL19A1, FRMPD4, ADRB3, CTSD, CLOCK, GPRASP3, COPS7B, B4GALT7, PIK3R3, ANK1, NALF2, ENPP1, PSMB10, EYA2, DLX2, ITFG2, RAB11FIP2, GTF3C1, EGFR, REX1BD, IGHM, XPO7, CRYZ, TMEM230,
CDC14B, CAPN6, GINS1
